Organism: Mus musculus
Source: Enrichr library Disease Perturbations from GEO
Set type: genes differentially expressed in disease samples or models against controls
Resource: http://www.ncbi.nlm.nih.gov/geo/

Up-regulated or higher (333):
Aamp, Acadm, Actg1, Adam5, Adh1, Adipor2, Ahcyl1, Ahnak, Ak1, Akr7a5, Akt1, Akt2, Amot, Anapc5, Angptl2, Anxa2, Anxa5, Anxa6, Aopep, Apod, Apoe, App, Aqp4, Arf1, Arhgdia,
Arl6ip5, Art1, Atox1, Atp1a2, Atp1b3, Atp5f1a, Atp5pf, Atp6v0e2, B2m, Bin1, Brox, Btg2, C1qa, C1qc, C3, C4a, Capns1, Cav3, Ccl8, Ccnl2, Cd63, Cd74, Cd99, Cdc42, Cdkn1a,
Cebpa, Cebpb, Cebpd, Cfhr4, Chchd10, Chd4, Chrna1, Chrnb1, Cidea, Ckmt2, Clk1, Cog6, Col3a1, Col4a1, Col5a2, Col6a1, Col6a3, Cops9, Coq10a, Cox6a2, Cox6c, Cox7a2, Cox8b, Cstb, Ctsd,
Ctss, Cyb5r3, Cyp4a12b, Dbi, Ddb1, Ddit4, Dhrs1, Dnaaf10, Dscaml1, Dusp1, Ech1, Eef1a2, Eef2, Eif1, Eif3k, Eif4a2, Elob, Elovl5, Emp1, Eno3, Nbl1, Epn1, Errfi1, Fkbp8, Foxo3,
Fth1, Ftl1-ps2, Fzd4, Gabarapl1, Gadd45g, Gas1, Gas6, Gbp2, Gbp3, Gbp7, Gcdh, Ggta1, Gja1, Glrx3, Gm10221, Gm15772, Gnb2, Gpx3, Grcc10, Gsn, Gstm1, Gsto1, Gys1, H19, H2-Aa,
H2-D1, H2-K1, H2-K2, H2-Q7, H3f3b, Hadhb, Hba-a1, Hbb-b2, Hdlbp, Hint1, Hk1, Hmgn1, Hsd17b11, Idh2, Ifi27, Ifitm3, Ift46, Igf1r, Igf2, Igfbp6, Igsf10, Iigp1, Il11ra3, Inmt, Inpp5k,
Islr, Itm2a, Itm2b, Itm2c, Jund, Klf6, Krt6a, Krt6b, Lama2, Lamp1, Ldha, Lgals1, Limk1, LOC674800, Lum, Ly6c1, Ly6e, Lyz2, Map1lc3a, Mcl1, Mcrip1, Mdh2, Mef2c, Mef2d, Meg3,
Mfge8, Mgp, Micos10, Mir686, Morf4l1, Mrpl30, Mt1, Mt2, Muc1, Mybph, Myh14, Myh7, Myl12a, Myl2, Myl4, Myog, Myzap, Ndrg2, Ndufa13, Ndufb9, Ndufs2, Ndufs3, Ndufs5, Ndufs6, Ndufv1,
Nfix, Nipsnap2, Nnt, Oaz1-ps, Pcbp1, Pcolce, Pdgfra, Pdk4, Peg3, Pgam2, Pgk1, Pglyrp1, Pkm, Plac8, Plec, Plekhb2, Plet1, Plin2, Plk3, Pnp, Pnpla2, Polr2a, Pomp, Ppia, Pptc7,
Prkaca, Prkar1a, Psapl1, Psd, Psma3, Psmb3, Psmb4, Psmd4, Ptgds, Ptms, Pygm, Qdpr, Rabac1, Rac1, Ramp1, Rbm3, Reep5, Rere, Retreg1, Rgcc, Rhob, Rnf10, Rpl10, Rpl23a, Rpl27a-ps4,
Rpl28, Rpl3, Rpl37, Rpl37a, Rpl5, Rpl6, Rpl7, Rpl8, Rplp0, Rps10, Rps15a, Rps16-ps2, Rps18-ps6, Rps19, Rps2, Rps27a, Rps27rt, Rps3a1, Rps4x, Rps5, Rps7, Rsrp1, S100a11, S100a6, Sar1a,
Scamp1, Sct, Septin9, Serinc3, Serpina3n, Serpinb6a, Serping1, Sesn1, Sgk1, Slc25a25, Slc25a4, Slc4a3, Smoc2, Smtn, Snrp1c-ps2, Sod1, Sparcl1, Sptssa, Sqstm1, Add1, Srsf5, Sspn, Stim1, Stmp1, Sumo3,
Surf4, Tagln2, Tff1, Tmem176b, Tmem205, Tmsb10, Tmsb4x, Tnnc1, Tnnc2, Tnni1, Tnxb, Tpi1, Tspo, Tuba1a, Tuba1b, Tuba1c, Tubb6, Txn2, Ubl5, Ugt1a10, Uqcc1, Uqcr10, Uqcr11, Uqcrb, Uqcrc2,
Vamp5, Vcp, Vps28, Wbp1, Ybx3, Ywhaz, Zfp36l1, Zwint

Down-regulated or lower (267):
Pvalb, Col1a1, GM19491, Sox7, Sar1b, Saraf, Eng, Mrpl27, Higd2a, Plbd1, Atp5f1e, Hk2, Erdr1x, Mylk, Ppp2r5a, Dmd, Hba-a2, Ndufv2, Hspe1, Tnnt3, Ndufb7, Rpl41, Nars1, Zfand5, Nomo1,
Rpl32, Acot13, Snrpb, Csde1, Psma6, Arl3, Mstn, Egln1, Clip1, Mrpl18, Ifrd1, Txnrd1, Myl3, Pfn2, Gm6570, Rtn4, Ptp4a1, Ndufa5, Etfa, Atad1, Tpm3, Hspa8, Jtb, Snx3, Ndufb8,
Rnf11, Abcb4, Stoml2, Suclg1, Prepl, Atp5mj, Qrsl1, Ptp4a2, Cul3, Rcan1, Herpud1, Rpl34, Nkiras1, Sypl1, Lamtor3, Rtraf, Nrep, Tmx2, Fam162a, Hgs, Aifm1, Hspd1, Amd2, GM20341, Hsph1,
Pdlim3, Golga4, Hint2, Slc38a2, Pla2g12a, Acadl, Vdac3, Zc3h14, Eif3c, Adk, Myh3, Uqcrh, H3f3a, Pip4p2, Phka1, Uqcrq, Polr2f, Oxct1, Sft2d1, Ppp1cb, Adsl, Plac9, Nek7, Eef1d, Swi5,
Ccng1, Atp2a1, Ywhag, Rps28, Dld, Actb, Phkg1, Slc25a20, Cycs, Ubac1, Myh4, Myh1, Vegfb, Kpna1, Idh3a, Ugp2, Dym, Actg2, Cox7c, Pgm2, Adss1, Myadm, Slirp, Gpcpd1, Aimp2,
Fh1, Iars1, Csnk2b, Pls3, Chpt1, Rplp1, Ube2b, Psmb6, Ddit3, Cat, Mrps7, Cs, Ndufa6, Calm1, Fto, Hibadh, Tnks2, Hspa9, Abcc9, Krt72, Tpm2, Rab5if, Prpf19, Hsp90ab1, Acsl1,
Sucla2, Fscn1, Rpl13, Prss23, Ppp1r3c, Fabp3, Cox7b, Gyg1, Vbp1, Sdhc, Acaa2, Tnnt1, Dynlt1a, Ank, Tagln, Ppp2r1a, Atp5po, Gapdh, Mpc2, Znhit1, Phpt1, Hcrt, Cab39, Rhoq, Isca1,
Aco2, Cd24a, 2310061I04Rik, Gfm1, Ndufa9, Cox7a1, Tmem126a, Psmc2, Schip1, Gm9292, AI506816, Efna3, Tpm1, Mtch2, Pxmp2, Hspa5, Pno1, Cystm1, Sdhb, Arfgap2, Hrc, Ldb3, Pdhb, Atp6v1g1, Sox13,
Tob1, Marchf6, Fyttd1, Vti1b, Ap4s1, Eef1a1, Sypl2, Sec61a2, Rab18, Ndufs1, Rpl12-ps1, Tango2, Tfrc, Myh11, Cyc1, Osbpl1a, Oxt, Krtcap2, Rab7, Idh3g, Acta2, Mrps34, Mbnl1, Psmd6, Ca3,
Ctnnb1, Gpi1, Cox5b, Snu13, Coa3, Slc25a11, Cct8, Psmb7, Ybx1, Ncor1, Coq9, Sdha, Lpin1, Laptm4a, Acyp2, Nampt, Basp1, Ran, Bnip3, Myoz1, GM19558, Alas1, Bckdhb, Gstk1, Myl1,
Hsd17b4, Timm13, Actc1, H2bc4, Ghitm, H2af-ps2, Ubb, Rps24, Rnaset2a, Mlf1, Fem1a, H3c14, Ndufab1, Itpk1, Pfkm, Lmo7, Etfdh

Gene set: Duchenne muscular dystrophy (DMD) C0013264 mouse GSE1008 sample 298
Study: GSE1008
